Organism: Homo sapiens
Source: Harmonizome dataset Tahoe Therapeutics Tahoe 100M Perturbation Atlas
Set type: drug perturbation
Association: gene-drug perturbation associations by differential expression of gene following drug perturbation
Measurement: gene expression by RNA-seq

Increased expression (100):
PDE4D, GAPDH, PITPNC1, FTH1, MCL1, EGR1, TANC2, CAV1, BIRC3, THSD4, ATP1A4, GPRC5A, MAP2K1, HSP90AA1, INTS6, ESYT2, CEMIP, CES1, IMMP2L, CAV2, DNER, MAP4K4, SIPA1L1, FRY, TBC1D8,
RPLP1, GBE1, IRS2, AKAP12, HMGA2, ATP11A, SLCO4A1, FKBP5, SCNN1G, EPAS1, PM20D1, ARIH1, ATF6, NFKBIZ, MACF1, MLKL, FAM13A, AKAP13, STAT3, GPHN, HSPA8, MPRIP, ATP2C2, MSN, RAD51B,
PKM, HIVEP2, PACSIN2, EEF1G, WWOX, APLP2, PHLDA1, RNASEH2A, FNDC3A, NFKBIA, LOC112694756, SKI, FOSB, EFNA5, MTSS1, B3GNT5, ERRFI1, RPS6, NFKB1, DIP2C, SPTBN1, SMAD3, DYNC2I1, PYGL, NAP1L1,
HOMER2, GRAMD1B, TNFAIP8, HDAC4, SLC25A37, FOXP1, PLEC, BMP6, KRT6A, AP1S3, ANGPTL4, RPS12, SCNN1A, RPL35A, SMYD3, CCNL1, PTPRN2, MBNL1, RPS2, SHC1, HOMER1, FLNA, RAB7A, ZSWIM6, RUNX1

Decreased expression (100):
TXNRD1, ERO1A, ASPH, LAMC2, LMO7, PATJ, UBC, LRP1B, HDLBP, PTGS2, HSPA5, BRWD1, RICTOR, AHNAK, TMSB10, RAB27B, ZC3H11A, ITGB1, AKR1C1, CAMTA1, OSMR, LAMA4, H1-0, CANX, PTPRM,
ACTG1, CTNNA1, S100P, LAMB3, MYL12A, FTL, TPT1, GSK3B, PTMA, PPFIA1, ANKHD1, MKI67, DSCAM, PRRC2C, KMT2A, ATP2B1, OGA, ABLIM1, NGLY1, SEMA3C, RAB10, CTNND1, ADGRF1, BRWD3, ASH1L,
ARHGAP32, LRRFIP1, HNRNPU, TPD52, RAPGEF2, S100A10, ZFC3H1, TBC1D22A, GM2A, RBPJ, EIF1, TES, TMEM165, ZBTB20, RIN2, BIRC6, LGALS12, ANO6, PARP14, CAB39, YWHAZ, STC1, BZW1, ATP1B1, WDR45B,
KRT18, SCD, RPS27A, LPP, SEC31A, NT5C2, MCU, PJA2, NDE1, GNPDA1, IGFBP5, SOD2, GOLGB1, CBL, KDM3A, VOPP1, SLC9D1, ARFGEF2, ZMYM2, ARL6IP1, SRGAP1, USP9X, KANSL1, RASA2, UBR5

Set: Medroxyprogesterone acetate_NCI-H1573
Medroxyprogesterone acetate perturbation in NCI-H1573 cell line (Tahoe Therapeutics)
